BRD-K57080016_selumetinib_MCF10A_3_h_1.11_um
Homo sapiens, Harmonizome dataset LINCS L1000 CMAP Signatures of Differentially Expressed Genes for Small Molecules

Set type: small molecule perturbation
Association: gene-small molecule associations by differential expression of gene following small molecule perturbation
Measurement: gene expression by L1000 assay

Increased expression (49):
- 1060P11.3
- AKR1B10 (aldo-keto reductase family 1 member B10)
- ALDH1A1 (aldehyde dehydrogenase 1 family member A1)
- APOBEC3B (apolipoprotein B mRNA editing enzyme catalytic subunit 3B)
- BTG1 (BTG anti-proliferation factor 1)
- C11orf71 (chromosome 11 open reading frame 71)
- CCL19 (C-C motif chemokine ligand 19)
- CD99 (CD99 molecule (Xg blood group))
- CLU (clusterin)
- CRYAB (crystallin alpha B)
- CXCL5 (C-X-C motif chemokine ligand 5)
- DCPS (decapping enzyme, scavenger)
- DDX3Y (DEAD-box helicase 3 Y-linked)
- F8 (coagulation factor VIII)
- FGF13 (fibroblast growth factor 13)
- FMO2 (flavin containing dimethylaniline monoxygenase 2)
- GLUL (glutamate-ammonia ligase)
- GPNMB (glycoprotein nmb)
- GREM1 (gremlin 1, DAN family BMP antagonist)
- H2AX (H2A.X variant histone)
- HOXC6 (homeobox C6)
- ID2 (inhibitor of DNA binding 2)
- IL6R (interleukin 6 receptor)
- IL7R (interleukin 7 receptor)
- ITM2A (integral membrane protein 2A)
- LCN2 (lipocalin 2)
- LSM5 (LSM5 homolog, U6 small nuclear RNA and mRNA degradation associated)
- NUPR1 (nuclear protein 1, transcriptional regulator)
- PAPSS2 (3'-phosphoadenosine 5'-phosphosulfate synthase 2)
- PEX11A (peroxisomal biogenesis factor 11 alpha)
- PHYH (phytanoyl-CoA 2-hydroxylase)
- PIK3R1 (phosphoinositide-3-kinase regulatory subunit 1)
- PIK3R3 (phosphoinositide-3-kinase regulatory subunit 3)
- PTGDS (prostaglandin D2 synthase)
- RARRES1 (retinoic acid receptor responder 1)
- RDX (radixin)
- RGS1 (regulator of G protein signaling 1)
- RPL37A (ribosomal protein L37a)
- RPL38 (ribosomal protein L38)
- RPS11 (ribosomal protein S11)
- RPS4Y1 (ribosomal protein S4 Y-linked 1)
- S100A10 (S100 calcium binding protein A10)
- SCYL3 (SCY1 like pseudokinase 3)
- SYBU (syntabulin)
- TAGLN (transgelin)
- TFAP2B (transcription factor AP-2 beta)
- TLE1 (TLE family member 1, transcriptional corepressor)
- TSC22D3 (TSC22 domain family member 3)
- ZW10 (zw10 kinetochore protein)

Decreased expression (62):
- SDC1 (syndecan 1)
- FHL1 (four and a half LIM domains 1)
- NOP2 (NOP2 nucleolar protein)
- ARNT2 (aryl hydrocarbon receptor nuclear translocator 2)
- ISG15 (ISG15 ubiquitin like modifier)
- EEF1A2 (eukaryotic translation elongation factor 1 alpha 2)
- MYC (MYC proto-oncogene, bHLH transcription factor)
- NPAS2 (neuronal PAS domain protein 2)
- CD74 (CD74 molecule)
- DUSP6 (dual specificity phosphatase 6)
- CCND1 (cyclin D1)
- OSBPL10 (oxysterol binding protein like 10)
- DUSP5 (dual specificity phosphatase 5)
- ID1 (inhibitor of DNA binding 1)
- PCSK1 (proprotein convertase subtilisin/kexin type 1)
- SLCO4A1 (solute carrier organic anion transporter family member 4A1)
- ZFP36 (ZFP36 zinc finger CCCH-type)
- G0S2 (G0/G1 switch 2)
- TRIB2 (tribbles pseudokinase 2)
- HMGA2 (high mobility group AT-hook 2)
- ITGB7 (integrin subunit beta 7)
- SPRY4 (sprouty RTK signaling antagonist 4)
- TFF1 (trefoil factor 1)
- PHLDA1 (pleckstrin homology like domain family A member 1)
- MAFF (MAF bZIP transcription factor F)
- CHST15 (carbohydrate sulfotransferase 15)
- ALDH1A2 (aldehyde dehydrogenase 1 family member A2)
- CD24 (CD24 molecule)
- SCG5 (secretogranin V)
- NEB (nebulin)
- MSMO1 (methylsterol monooxygenase 1)
- FOSL1 (FOS like 1, AP-1 transcription factor subunit)
- DUSP4 (dual specificity phosphatase 4)
- PTX3 (pentraxin 3)
- SPRY2 (sprouty RTK signaling antagonist 2)
- UPP1 (uridine phosphorylase 1)
- IER3 (immediate early response 3)
- ZFP36L2 (ZFP36 like 2 zinc finger CCCH-type)
- VCAN (versican)
- FABP4 (fatty acid binding protein 4)
- CASP10 (caspase 10)
- HBEGF (heparin binding EGF like growth factor)
- STX1A (syntaxin 1A)
- HES1 (hes family bHLH transcription factor 1)
- DNAJA3 (DnaJ heat shock protein family (Hsp40) member A3)
- TM4SF1 (transmembrane 4 L six family member 1)
- SYNJ2 (synaptojanin 2)
- CARD10 (caspase recruitment domain family member 10)
- LDLR (low density lipoprotein receptor)
- NT5E (5'-nucleotidase ecto)
- VEGFA (vascular endothelial growth factor A)
- PHLDA2 (pleckstrin homology like domain family A member 2)
- SPTBN1 (spectrin beta, non-erythrocytic 1)
- ETV5 (ETS variant transcription factor 5)
- TTN (titin)
- SUPV3L1 (Suv3 like RNA helicase)
- F2RL1 (F2R like trypsin receptor 1)
- EPHA2 (EPH receptor A2)
- SLC20A1 (solute carrier family 20 member 1)
- MX1 (MX dynamin like GTPase 1)
- CEACAM1 (CEA cell adhesion molecule 1)
- LIF (LIF interleukin 6 family cytokine)
